# BTN3A1

Organism: Homo sapiens
Source: Harmonizome dataset LINCS L1000 CMAP CRISPR Knockout Consensus Signatures
Set type: gene perturbation
Association: gene-gene associations by differential expression of gene A following perturbation of gene B
Measurement: gene expression by L1000 assay

butyrophilin, subfamily 3, member A1. The butyrophilin (BTN) genes are a group of major histocompatibility complex (MHC)-associated genes that encode type I membrane proteins with 2 extracellular immunoglobulin (Ig) domains and an intracellular B30.2 (PRYSPRY) domain. Three subfamilies of human BTN genes are located in the MHC class I region: the single-copy BTN1A1 gene (MIM 601610) and the BTN2 (e.g., BTN2A1; MIM 613590) and BTN3 (e.g., BNT3A1) genes, which have undergone tandem duplication, resulting in 3 copies of each (summary by Smith et al., 2010 [PubMed 20208008]).[supplied by OMIM, Nov 2010] (NCBI Entrez Gene Database, 11119)

Increased expression (249):
HOPX, ADO, DNAJA3, CA2, EGR2, FABP7, LTF, CHI3L1, FABP4, HPGD, PDE4B, CD52, ENPP2, PLK1, FABP5, CD59, ID1, BEX3, MAP7, TAGLN2, HMOX2, NRN1, ANOS1, SPINK2, CXCL12,
SLC4A4, CYB5A, SLC26A3, CXCL13, FIS1, RUNX3, AK4, PBK, HBB, IKBKE, LCP1, PHLDA1, RFC2, TARP, SLC5A6, XPO7, TMEM204, LAMP3, STK17A, DPYSL3, RFTN1, RSL1D1, CH25H, PRDX2, HMGCS2,
RHOF, PRMT1, LRRN3, IER2, DYNLT1, SET, KCNN4, CRK, CDCA4, CCR7, ACTA2, TRIM14, CHN1, MS4A1, NXT2, PON3, PCSK6, PTPRZ1, GGH, FXYD3, CD40, GSPT2, ENO1, LAGE3, ADAM12,
HSD11B1, ORC1, CHI3L2, JCHAIN, NTRK2, AQP4, GSTP1, EIF3I, RPA3, RMND1, GZMA, NRBF2, COX7B, HINT1, CST7, ATOX1, SLC1A1, TFAP2C, GABARAPL2, FADD, FBXO11, CCL22, PRF1, ARPC5, AUTS2,
MREG, SLC22A4, GJA1, ACOT7, UGT2B17, ALCAM, HSPA8, LGALS13, TENT5A, MYBL1, GAL, NLRP2, EPB41L4B, PPA1, GPR171, SF3B5, HSD17B2, ZNF267, ASF1B, PSMC3, EDN3, BIRC3, SNAP25, SLAMF7, MCM2,
PLPBP, NES, ADH1C, CNN2, SLC6A14, CTSW, ADH1B, FBL, PTER, PAICS, FCN3, FGFR3, TYRP1, SOX11, APOO, DCTPP1, CKS1B, CCT4, CALML5, SFTPA2, KIF20A, ALDH5A1, SNRPD2, MTHFD1, CD48,
ADAT1, LIMA1, PADI2, BATF3, GYPC, NCOA4, ADCY3, SKIC8, ARNT2, MYDGF, JAM2, FSTL1, CD53, MCL1, KIF18A, CPA3, LY75, CTSS, AQP1, CRABP1, IL13RA2, EIF4EBP1, NDNF, GLTP, LUM,
IFRD2, MYBPC1, CCL17, MDH1, POLR3K, CBFB, SMYD2, ID2, WNT5A, DALRD3, HMMR, MED6, COMMD10, UQCRC2, ALDOA, MT1E, ASH2L, GPI, PPID, SPARCL1, STAC, GM2A, TSPAN6, BACE2, ETHE1,
PNO1, MS4A12, MXRA7, SLC16A1, SEMA6A, TSPAN8, IL2RB, ATG5, JPT1, TMEM255A, NFATC3, MCTS1, DAP, SERPINI1, CARHSP1, TDP1, POLE2, SPOCK2, PRDX4, LGALS1, CNTNAP2, MRPL42, ELF5, KIF14, COX7A2,
PDE4D, SCGB1A1, BASP1, MRPS33, CYTL1, ENTPD1, APOBEC3B, ATRAID, CSF2RB, SNX5, GPR37, NUP37, SNRPB, TTK, MANF, MRPS11, LY96, MRPL17, CYB5R2, DLGAP5, PSMD10, CXCL6, RPN2, RHOA

Decreased expression (249):
HSPB1, IGFBP5, CCL20, PCP4, CD9, SERPINB2, CTSZ, ALOX5, IPO13, H1-2, SERPINF1, AKR1C2, LCN2, FADS1, AEBP1, HS2ST1, SCGB2A1, KDM5D, WSB1, TIMM22, LAMB1, PTK2B, SPON2, KDM6B, RAI2,
TPPP3, AKR1C1, HOXC10, SCNN1A, MGP, PEG10, TLN1, AMOTL2, REG1A, PLAAT3, USP3, H1-0, ASRGL1, MINK1, PLCB1, CPM, CXCL8, EMX2, DKFZP586I1420, CUEDC1, TFPI2, SYNE1, SCN3A, ZFP36L1, ASAP2,
NEAT1, AGAP1, H2AZ2, COBLL1, CAPN1, MXRA5, MAPKBP1, FRMD4B, TUBB2A, SAFB2, DEGS1, CD4, ZSCAN18, PPP1R15A, RTN3, ASS1, AKR1C3, ZBTB18, SERPINA1, HERPUD1, ARID1A, BPHL, GDF15, AMIGO2, UCP2,
AFP, PTP4A3, HSPA1A, CXCL3, HDAC9, RHOB, BRD4, NINL, ZZEF1, USP24, ANKRD11, EIF5B, SKIC2, GADD45A, H2AC6, PLOD2, PELI1, TACC2, RPRD2, ACADVL, ST18, KRT19, ZFPM2, SVIL, ABAT,
CNPY3, IL1R1, TARDBP, BRD2, DDAH1, EIF6, BLNK, IL6R, GAS6, NVL, STC1, SCGB1D2, TSPAN7, APOA2, NBPF10, TSPAN12, TBC1D16, AFF1, MICAL1, RAP1GAP, SERPINB8, CCN2, EPHX1, CAMK2N1, KLHL24,
ANPEP, PRKAR2B, CPSF7, JUP, HIP1R, CD14, RERE, NAV2, AHSG, KANK1, RAPSN, PHYH, MEIS1, AKAP9, PEG3, LTBP2, TBL1X, JAG1, TRPM4, ENAH, NCOA3, ARHGAP29, NUPR1, APOH, FOSB,
CHAC1, REV1, SERPINA5, COLEC12, WDR19, AMT, TMT1A, AZU1, CRY1, PFN2, SNRNP70, APOD, ZDHHC6, KLK11, OSR2, BAZ2B, ALDH2, ANKRD36, PMEPA1, F13A1, PNN, ULK1, NOTCH1, CRISP3, AGO3,
JUND, MFSD1, APOB, F3, SLC4A2, BCR, ACIN1, DNMBP, SMG7, CP, ZMYND8, CRYAB, SH3TC1, MUC1, ABCB6, ZIC1, SYNE3, CTBP2, PRKCI, ITGA5, VAV3, PLK2, COL9A2, CERT1, SMTN,
RRAGD, TNFRSF25, TBC1D8, MTMR3, REC8, ZBTB16, YTHDC1, EGR1, PICALM, LPAR6, ZFP36, INPP5A, GPNMB, NT5E, NCOA6, ALDH1A1, MEIS2, ZNF423, SLC7A8, MX1, SLC35A2, SRSF11, TGFA, ZDHHC17, PLTP,
MDK, CHD3, NAA40, SHTN1, SCPEP1, ST6GAL1, CFB, LGR5, PPFIBP1, ARHGEF7, PTBP2, SUN1, GRB14, FNBP1L, SLC47A1, SERINC5, SLC19A2, ATP2A2, EMP1, SLC3A1, PPP1R1A, USP47, TACSTD2, GPRASP1

Link: https://ncbi.nlm.nih.gov/gene/11119
